Set: CPC007 HA1E 24H-psh 023-10.0
Species: Homo sapiens
Database: Enrichr library LINCS L1000 Chem Pert
Set type: genes differentially expressed after treatment with a drug or compound
Resource: https://clue.io/

Up-regulated or higher (18):
- APEH (acylaminoacyl-peptide hydrolase)
- ATP2A3 (ATPase sarcoplasmic/endoplasmic reticulum Ca2+ transporting 3)
- ATP6V0E1 (ATPase H+ transporting V0 subunit e1)
- ATXN7L1 (ataxin 7 like 1)
- BEX4 (brain expressed X-linked 4)
- CD40 (CD40 molecule)
- CDC14B (cell division cycle 14B)
- CLEC11A (C-type lectin domain containing 11A)
- ECD (ecdysoneless cell cycle regulator)
- FZD1 (frizzled class receptor 1)
- HLF (HLF transcription factor, PAR bZIP family member)
- KLF3-AS1 (KLF3 antisense RNA 1)
- PGRMC1 (progesterone receptor membrane component 1)
- RAD50 (RAD50 double strand break repair protein)
- SLC35A1 (solute carrier family 35 member A1)
- ZNF821 (zinc finger protein 821)
- ZNF83 (zinc finger protein 83)
- ZNF862 (zinc finger protein 862)

Down-regulated or lower (41):
HSPG2, ITCH, APMAP, PGM5, NOP14-AS1, AHNAK, BBLN, APOOL, ATP5MJ, BZW1, MAP4K5, ZNF10, HUWE1, IQCH, ZFAND5, COPS7B, CCND2, ICOS, PPID, EIF3M, ZXDC, CHAT, ABHD6, CDC14B, AP3D1,
AP1M2, WASHC3, CCDC25, ZXDB, PPIB, CDYL, DTNB, MARS1, COPS8, CETN1, DISC1, ARHGAP28, CTNNA2, EIF2B3, NUCB1, ICA1
